Perturbed factor: Yy1 (DataSet_11_184)
Species: Mus musculus
Database: KnockTF
Method: differential expression after knockdown or knockout of a transcription factor or cofactor; direction is not given

Most changed genes, in the source's order (200):
Cst6, Perp, Crct1, Dsp, Sprr1a, Fabp3, Defb6, Psapl1, Olah, Ucp1, Calml3, Krt14, Lgals7, Rdh9, Gjb2, Pitx2, Defb1, Gsdma, Pdss1, Asprv1, Cyp2b19, Cdh1, Esrp1, Acot1, Dsc2,
Gjb6, Krt17, Crabp2, Atp12a, Acot5, Igfbp2, Fa2h, Fads2, Ly6g6c, Hmgcr, Slc27a2, Muc15, Fxyd3, Epcam, Krt79, Cdc50b, Gdpd1, Soat1, Krt15, Slc15a1, Idi1, Lcn2, Pof1b, Mia, Myh4,
Ehf, Tmem97, Mboat2, Rdh1, Cyp2f2, Dhcr24, Irx2, Tmprss13, Krtdap, Tacstd2, Krt6a, Irf6, Elovl4, Aldh3a2, Atp6v1c2, Cwh43, Sec14l4, Gjb4, S100a14, Trim29, Dmkn, Gjb3, Slc23a3, Clca2, Tnnc2,
Aldh3a1, Lypd3, Pkp1, Serpinb5, Hilpda, Tfap2b, Slpi, Ca2, Klk10, Tac4, Col17a1, Trp63, Egr2, Glrx, Moxd1, Sgpp1, Ly75, Tnnt3, Far1, Cldn1, Cox7a1, Foxc1, Cldn4, Hoxd10, Mvd,
Klk7, Mapk13, Sphk1, Acta1, Bnipl, Elovl3, Spint1, Ltf, Lad1, Ca12, Krt8, Ckmt1, Emb, Rnf128, Esrp2, Klc3, Myh1, Bdh1, Calm4, Pecr, Atg9b, Cdcp1, Tlr1, Nipal2, Tmem40,
Vnn1, Krt5, Mvk, Cck, Tmem54, Lhpp, Psph, Kcnk1, Pinlyp, Asb4, Grhl1, Lss, Rdh16, St14, Prss8, Loricrin, Acox2, Mylpf, Ankrd22, Tfap2a, Ly6d, Ttn, Alox12e, Tmem45a, Sox9,
Cpe, Cyp51, Ap1m2, Ptprf, Slc45a3, Sdr42e1, Pdk4, Smpx, Cd24a, Rdh11, Oplah, Arg1, Anxa9, Scel, Aicda, Atp1b1, Foxq1, Hsd17b2, Mansc1, Ckm, Erbb3, Tfap2c, Rab38, Nupr1, Retsat,
Hpx, Sdc1, Anxa8, Cr2, Cox8b, Padi4, Lipf, Tchh, Spint2, Wfdc18, Saa3, Hmgcs1, Gsta3, Pkp3, Ifi202b, Spns2, St3gal5, 2310030G06Rik, Hopx, Tmem79, Slc5a1, Mst1, Dsg2, Rrm2, Ocln
